Silenced gene: SMAGP
Species: Homo sapiens
Database: CM4AI KOLF21J CRISPRi Gene Perturbation Atlas, Harmonizome

Up-regulated genes (227):
ABCC12, ACO2, ADAM2, ADIPOR2, ALAS1, ANKRD34A, APOL6, ARHGAP20, ASAH2, ASCL5, ASPA, ASPG, ATP2B3, B3GNT3, B4GALNT1, BAHCC1, BDKRB2, BRDT, BTBD16, BTK, BTNL3, C1orf185, C1orf87, C5orf22, C9orf50,
CACNG3, CALD1, CAV3, CCDC184, CCDC38, CCNE1, CCR3, CDCP2, CDYL2, CEP295NL, CFAP119, CFAP410, CFI, CLIC5, CLTC, CMPK2, CPB1, CST1, CTXN2, CWF19L2, CYP2A6, DEFB131B, DEGS2, DNAJC5, DPM3,
DUSP15, EGFL6, EGLN1, EIF4EBP1, ELL, EPHB4, EQTN, ERMN, ERVFRD-1, ETFB, EVPL, FAIM2, FAM131C, FARSB, FLI1, FOXD1, FOXE3, FXYD3, GABRA4, GALNT9, GBA3, GBP4, GCKR, GFI1B, GLYATL3,
GOLGA8H, GP1BB, GPC2, GPR12, GRIN2C, GRM2, GSR, GSTA1, GUCY2F, H1-6, HDLBP, HMX2, ICAM5, IER3IP1, IFI6, IGFL2, IGIP, IL11, IL6R, IRAG2, IRX4, KCNIP3, KLF4, KLHL34, KLRF1,
L3MBTL1, LEKR1, LMX1B, LNPEP, LOC107986837, LOC124903233, LOXHD1, LOXL4, LRRC55, LRRIQ4, LST1, LTF, LYZ, MACROH2A2, MAMDC4, MAN2A1, MAP3K6, MAPK11, MBOAT4, MCRIP1, MEP1B, MGAT5B, MMD2, MMP10, MND1,
MOS, MPL, MRTO4, MSANTD1, MT1H, MYH13, NMUR1, NOTUM, NPFFR1, NRAP, NWD2, NXPE4, OLFML1, OPRL1, OR10A3, OR10G3, P2RY13, P2RY8, PABPC1L2A, PCDHB4, PCDHGB5, PCP4L1, PCYT1A, PGA3, PIGK,
PKD2L2, PLAGL1, PLB1, PNOC, POU5F2, PPP1R3C, PPP1R9A, PRDM7, PRPF6, PRSS22, PTPRB, PTPRH, RAB28, RAMACL, RDH16, RNF166, RNF175, RNF39, RPN2, RSAD2, RSPH10B2, RTN4RL1, SARM1, SCHIP1, SCRT2,
SCT, SEC22C, SGCG, SH2D4B, SLC13A5, SLC15A5, SLC39A4, SLC6A1, SLC6A3, SLN, SMCO1, SMIM31, SPATA31H1, SPEGNB, SPINT4, STRC, SULT2A1, TAFA3, TCERG1L, TEX38, THBD, TLR7, TMEM168, TMEM236, TMPRSS13,
TMPRSS15, TNFRSF18, TNFSF13, TRAF3, TRIM26, TRPV2, TSPAN1, TSPAN16, TUBA3D, TUBA8, TXNDC8, UBE2L5, UBE2QL1, UBE4A, USP36, VSIG10L2, WNK4, XPC, XPNPEP2, YARS1, ZAR1, ZBBX, ZBTB25, ZC2HC1B, ZCCHC12,
ZNF181, ZNF726
